Organism: Rattus norvegicus
Source: Enrichr library DrugMatrix
Set type: genes differentially expressed in rat or human cells and tissues after a compound
Resource: https://ntp.niehs.nih.gov/drugmatrix/

Up-regulated or higher (305):
Aadac, Abcb11, Abcb6, Abcc2, Abcc3, Abhd14b, Acaa1b, Acadl, Acads, Acadvl, Acox1, Acsl1, Acsl4, Acsm2, Acy1, Adh4, Adi1, Adtrp, Afg3l2, Aifm1, Akr1a1, Akr1d1, Akr7a3, Alad, Anapc5,
Ap2m1, Apoa1, Apoo, Arf5, Arl1, Tat, Atp5f1d, Atp5mc2, Atp5pb, Atp5po, Babam2, Bola1, Bsg, Btg2, C1qbp, Cavin3, Cbs, Ccs, Cd14, Cd63, Cdc42, Ces1c, Ces1e, Cfl1, Cldn3,
Clk4, Clu, Cmc1, Copb2, Cops4, Cops9, Copz2, Coq3, Cox14, Cox5a, Cpt2, Creg1, Crot, Ctsd, Cuta, Cyb5a, Cyp2c22, Cyp2c6, Cyp3a18, Cyp3a23-3a1, Cyp51, Dcxr, Ddc, Decr1, Uox,
Dnpep, Dpyd, Dus1l, Ebpl, Echs1, Eci3, Ehhadh, Eif2s1, Eif3g, Eif4a1, Eif4ebp1, Emc10, Ephx1, Esd, Etf1, Exosc4, Fads1, Fads2, Fah, Fh, Fkbp11, Fkbp1a, Fmo5, Fos, Ftcd,
Fth1, Gadd45a, Gamt, Gclc, Gclm, Gda, Gdf15, Gdi2, Gjb1, Glyatl2, Gmppa, Grpel1, Gsr, Gsta2, Gstm1, Gsta3, Gstp1, Gstt1, Gstt3, Haao, Hadhb, Herpud1, Hmgcr, Hmox1, Hoga1, Hpn,
Hprt1, Hsd17b2, Hspa8, Hspb8, Hspe1, Il1rap, Immt, Isyna1, Itpa, Jun, Junb, Lage3, Lamp1, Lamtor1, Lrpprc, Lyplal1, Macrod1, Manba, Maob, Marchf6, Masp2, Mbl1, Mcrip2, Me1, Mgat1,
Mgst1, Micos10, Mif, Mpst, Mrpl14, Mrpl17, Mrpl28, Mrps12, Mst1, Ncln, Ndufa10l1, Ndufa5, Ndufb10, Ndufb11, Nedd8, Nipsnap1, Nit1, Nme1, Nme2, Nme3, Npm1, Nqo1, Nr0b2, Ola1, Orm1,
P4hb, Pbld1, Pck1, Pdia3, Pdia4, Pdk2, Pebp1, Pfdn1, Pgam1, Pgrmc1, Pigr, Plbd2, Plin3, Pold4, Ppm1a, Ppm1b, Ppp2r1b, Prdx1, Prdx2, Psma1, Psma4, Psma5, Psma6, Psmb3, Psmb7,
Psmc1, Psmc5, Psmd2, Psmd3, Ptgr1, Pttg1ip, Rab11a, Rab38, Rab5if, Rack1, Reep6, Rex1bd, Rexo2, RGD1561181, RGD1564906, Rnf10, Rnf139, Rnf5, Rpl10, Rpl10a, Rpl12, Rpl39, Rpl6, Rps10, Rps11,
Rps15, Rps19, Rps6, Rps8, Rpsa, Sar1b, Sdf2l1, Sec11a, Sec11c, Selenow, Serf2, Serp1, Serpina10, Slc22a1, Slc22a18, Slc22a7, Slc25a10, Slc25a25, Slc25a3, Slc27a2, Slc38a2, Slc38a3, Slc39a4, Slc40a1, Slc48a1,
Slc6a13, Snrnp25, Snx3, Sod1, Sod2, Spcs3, Srm, Srsf5, Srxn1, Ssr2, Stbd1, Stradb, Suclg1, Swi5, Taldo1, Tbce, Tcea3, Tcp1, Tfrc, Thnsl2, Timm13, Timm23, Tle5, Tmed2, Tmed9,
Tmem126a, Tmem14c, Tmem176a, Tmem205, Tmem218, Tmem223, Tmem53, Tmem97, Tpsb2, Trappc6a, Tsku, Tuba1b, Tubb4b, Txn1, Ubl3, Ubqln1, Ugdh, Uggt1, UGT1A6, Ugt2b15, Upb1, Urah, Uso1, Vps29, Vtn,
Wbp2, Xylb, Zfp36, Zfp36l1

Down-regulated or lower (295):
Aadat, Abca8a, Acadm, Acly, Acox2, Acsl5, Acss2, Adh1c, Adhfe1, Adipor2, Adora3, Agxt2, Ahcy, Alas2, Alb, Aldh3a2, Aldh6a1, Amfr, Ang, Ankrd13c, Apcs, Apoa2, Apoa5, Apoc1, Apoe,
Arl6ip5, As3mt, Asgr1, Atp5f1a, Atp5mc1, Atp5mc3, Atp5mf, Atp6v0b, Avpr1a, Azgp1, Baat, Bach1, Banf1, C13h1orf115, C1qa, C1qb, C1qc, C1s, C2, C3, C4bpb, C9, Ca3, Carhsp1, Ccdc80,
Ccl6, Cd302, Cd74, Cdc50a, Cdo1, Cfi, Chdh, Chpt1, Chst10, Cisd1, Clp1, Clpx, Clta, Comt, Cops2, Cox7b, Cp, Cpb2, Csrp1, Cth, Ctsh, Cxcl12, Cycs, Cyp1a2, Cyp2c11,
Cyp2e1, Cyp7a1, Depp1, Dgat2, Dio1, Dmgdh, Dnase1l3, Dpys, Echdc2, Eef1b2, Eef2, Egfr, Eif5, Emc2, Enpp3, Ergic1, Etfb, F10, F5, Fabp1, Fam120a, Fasn, Fbxo9, Fcna, Fetub,
Fgb, Fmo1, Fyttd1, G0s2, G6pc1, Gabarap, Gbe1, Gc, Gckr, Gk, Glod5, Glrx3, Glul, Gnmt, Grhpr, H1f0, H2az2, Hacl1, Hadh, Hao2, Hibadh, Hmga2, Hmgb1, Hp, Hrg,
Hsd17b10, Hsd17b6, HSD3B, Hspa5, Icam1, Id2, Ifngr1, Igfbp3, Inhbe, Inmt, Insig2, Isca2, Itih3, Itih4, Kctd6, Kdelr1, Pnp, Lcat, Ldha, Ldhal1, Lipc, LOC120101643, LOC685548, Lrp1, Ltap1,
Luc7l2, Lypla1, Macroh2a1, Man1a1, Map2k5, Mgat3, Mgat4b, Mpc1, Mpnd, Mrpl11, Msmo1, Msrb1, Naxd, Ndfip1, Ndufb8, Ndufs2, Ndufs6, Ndufv2, Nfe2l2, Nherf1, Nit2, Nlgn2, Nop10, Notch2, Nptn,
Nptxr, Nr1h3, Nrep, Nsdhl, Nudt4, Oaf, Optn, Os9, Osgin1, Pah, Park7, Pdlim1, Pecr, Pemt, Pklr, Plbd1, Plpp3, Pmvk, Pc, Pon1, Pon2, Popdc2, Ppdpf, Ppp1r3c, Prdx4,
Prodh1, Prph, Psmb4, Psmc4, Psme1, Pth2r, Pts, Pxmp2, Pyroxd2, Ran, Rarres2, Rbis, Rbm39, Rbp1, Rcl1, Rdh7, RGD1309362, RGD1565157, RGD1565889, Rida, Rnase4, Rnls, Rpl23, Rpl29, Rpl32,
Rpl35a, Rps17, Rps3a, Rps7-ps20, RT1-Da, Sc5d, Sdc2, Sdhb, Selenof, Selenoh, Selenop, Serpina3c, Serpina3m, Serpina3n, Serpind1, Serping1, Sert1, Slc19a2, Slc25a30, Slc34a2, Slco2b1, Slpi, Smagp, Smpd1, Smpdl3a,
Snw1, Son, Sparc, Spp2, Srd5a1, Stac3, Sult1a1, SULT1C1, Sult1e1, Sult2a1, Sumo3, Sypl1, Syvn1, Tacr1, Tbca, Tgoln2, Timm10, Timm8a1, Tm9sf2, Tmem150a, Tmem208, Tmem248, Tmem256, Tmlhe, Tpt1,
Trpm7, Tsc22d1, Tspan12, Ttc13, Ttn, Txnip, Tyrobp, Ugp2, Uqcrh, Urod, Vkorc1, Vmp1, Vps51, Wbp1l, Xpc, Ybx1, Zc3h15-ps3, Zfand6, Zfhx4, Zfp638

Gene set: Diazepam-710 mg/kg in CMC-Rat-Liver-3d
